Organism: Homo sapiens
Source: Enrichr library LINCS L1000 Chem Pert
Set type: genes differentially expressed after treatment with a drug or compound
Resource: https://clue.io/

Up-regulated or higher (18):
- ATP6V0E1 (ATPase H+ transporting V0 subunit e1)
- BAG3 (BAG cochaperone 3)
- CD24 (CD24 molecule)
- DNAJA1 (DnaJ heat shock protein family (Hsp40) member A1)
- DNAJB1 (DnaJ heat shock protein family (Hsp40) member B1)
- DNAJB9 (DnaJ heat shock protein family (Hsp40) member B9)
- HSP90B1 (heat shock protein 90 beta family member 1)
- HSPA1A (heat shock protein family A (Hsp70) member 1A)
- HSPA6 (heat shock protein family A (Hsp70) member 6)
- HSPH1 (heat shock protein family H (Hsp110) member 1)
- HYOU1 (hypoxia up-regulated 1)
- MANF (mesencephalic astrocyte derived neurotrophic factor)
- PFKFB3 (6-phosphofructo-2-kinase/fructose-2,6-biphosphatase 3)
- RAD9A (RAD9 checkpoint clamp component A)
- SDF2L1 (stromal cell derived factor 2 like 1)
- SLC27A3 (solute carrier family 27 member 3)
- TARP (TCR gamma alternate reading frame protein)
- TNS1 (tensin 1)

Down-regulated or lower (16):
- ACTA2 (actin alpha 2, smooth muscle)
- ACTG2 (actin gamma 2, smooth muscle)
- CCND1 (cyclin D1)
- DKK3 (dickkopf Wnt signaling pathway inhibitor 3)
- GTPBP8 (GTP binding protein 8)
- IGF1 (insulin like growth factor 1)
- NEFL (neurofilament light chain)
- NID1 (nidogen 1)
- PDGFRA (platelet derived growth factor receptor alpha)
- SEPTIN10 (septin 10)
- SGCB (sarcoglycan beta)
- SNAI2 (snail family transcriptional repressor 2)
- SPARC (secreted protein acidic and cysteine rich)
- THBS1 (thrombospondin 1)
- TYMS (thymidylate synthetase)
- ZMAT3 (zinc finger matrin-type 3)

Set: LJP006 BT20 3H-geldanamycin-3.33
